BRD-K53972329_ruxolitinib_SKBR3_3_h_3.33_um
Homo sapiens, Harmonizome dataset LINCS L1000 CMAP Signatures of Differentially Expressed Genes for Small Molecules

Set type: small molecule perturbation
Association: gene-small molecule associations by differential expression of gene following small molecule perturbation
Measurement: gene expression by L1000 assay

Increased expression (28):
SKAP2, RAC2, EID1, TIMP3, IGFBP6, IGHM, TCF7L2, GREM1, DEPP1, AMIGO2, TSC22D1, CPE, SERPING1, AREG, ATP2B4, SLC5A6, GEM, KLHDC10, PSAP, HLA-DPA1, PCLAF, SRD5A1, 1060P11.3, TFPI2, ST3GAL5,
GPX3, CRTAP, ACKR3

Decreased expression (32):
- ACTA2 (actin alpha 2, smooth muscle)
- ADD3 (adducin 3)
- ADGRG2 (adhesion G protein-coupled receptor G2)
- AQP3 (aquaporin 3 (Gill blood group))
- CLDN10 (claudin 10)
- COCH (cochlin)
- COL1A1 (collagen type I alpha 1 chain)
- CX3CR1 (C-X3-C motif chemokine receptor 1)
- CXCL8 (C-X-C motif chemokine ligand 8)
- DLK1 (delta like non-canonical Notch ligand 1)
- ELOVL2 (ELOVL fatty acid elongase 2)
- FABP5 (fatty acid binding protein 5)
- FAS (Fas cell surface death receptor)
- FGFR3 (fibroblast growth factor receptor 3)
- FOLR1 (folate receptor alpha)
- GLDC (glycine decarboxylase)
- H3-3B (H3.3 histone B)
- HNRNPL (heterogeneous nuclear ribonucleoprotein L)
- LEF1 (lymphoid enhancer binding factor 1)
- LYN (LYN proto-oncogene, Src family tyrosine kinase)
- PHACTR1 (phosphatase and actin regulator 1)
- PPARG (peroxisome proliferator activated receptor gamma)
- RBMS1 (RNA binding motif single stranded interacting protein 1)
- RGS4 (regulator of G protein signaling 4)
- SCML1 (Scm polycomb group protein like 1)
- SERPINA1 (serpin family A member 1)
- SNAI2 (snail family transcriptional repressor 2)
- SNAP25 (synaptosome associated protein 25)
- STC2 (stanniocalcin 2)
- TPM1 (tropomyosin 1)
- TSPAN8 (tetraspanin 8)
- WNT5A (Wnt family member 5A)
